# FLT1.FLT4.KDR.PLK4 CPC013 NPC 24H:BRD-K29905972-001-03-0:10

Organism: Homo sapiens
Source: KEA3, L1000FWD kinase drug targets library
Content: genes that change under drugs that target the kinase (L1000)

Genes (496):
FOLR1 SERPINE2 AZGP1 CCNA1 BIK HLA-F INHBA NEB PPARD JARID2 SPTSSA ZCCHC24 CD79A CASP1 FOSL1 PLSCR1 HLA-G KCNS3 MAGED1 TSPAN8 PLS3 FN1 TAGLN2 TGFB1I1 SLC4A2
ZNF44 DCN PIR FAM107A IRAK3 RCAN2 EIF1AY PSMD2 SOCS2 CYP1B1 SORL1 HSPA4 COL15A1 COBLL1 FBXO11 WASHC4 DLC1 BBOX1 TIMM22 ITPRID2 PURA PPP1CB TAX1BP3 BCL2 DIPK1A
TATDN2 MYO5C LMNA NLGN4X HSPB8 FRY GARS1 PRKCH DST SYNPO TMEM47 ST14 MARCKSL1 DIO2 CPNE3 SLC6A8 CRYBG1 LAMC1 TTF2 WNT5A IGFBP6 C1QTNF3 GAB2 TMED9 AZU1
CHEK1 RASA1 EIF4A2 ALDH3A1 KLF4 CXCL12 NHERF1 ADH1B C1QA CD9 AQP1 CYBA RXYLT1 PSAP AQP3 RAB14 SPRY2 SPRY4 TSPAN4 CA2 PLCB1 TBL1X CDCA4 REG1A CHI3L1
COL4A2 TICAM1 FST DDIT4 RETREG1 PDIA5 AGT JAK1 MYO6 TRIM2 CTSB OXA1L NIT1 PRKAR1A CXCL13 TBC1D4 GALNT14 COMP FXYD3 PRUNE2 AREG CFB CFD PRTN3 RPP38
ELANE SERPINA1 LCN2 PEG10 IGHMBP2 PTN MARCHF6 IGFBP4 PDGFD FGG BCCIP PCK1 PDZK1IP1 PHLDA1 SDHB DAPK1 GCH1 TNFRSF11B TBX3 PDZD2 KLRB1 LEPROT ANPEP SSBP2 PDGFC
C3 NET1 IGKV4-1 MSLN SPRY1 PACSIN2 MMP7 PRPH OPTN GALNT6 PRNP TPD52 STON1 ATP1B1 HEY1 CTSD SLC39A6 TFAP2B PPBP TRIB2 ERBB3 CD46 TNC FNBP1L EIF5A
MAT2A HOMER1 STX3 COG7 ZNF430 COL3A1 PCSK1N SPTBN1 CSRP1 CPE YKT6 TIMP3 CCND2 PRKX TANK TMX4 NPEPL1 XPNPEP1 IGF1 SCRN1 KCTD12 HINT1 TBC1D9 KRT6B HNRNPDL
REEP1 TRIM22 RAB3GAP1 SPON1 SCGB2A1 ASPN FOSL2 ANXA4 TMT1A TNS1 NELL1 EFNB2 CTSL S100A12 CCNB2 COL10A1 FASTKD5 MT1E ACAT2 OGN MAST3 PIK3CA HPRT1 CTNND1 SAMM50
DUSP6 RBBP8 BIRC3 PLAGL1 EIF2S1 MS4A3 SYNE3 COL4A5 PFN2 TPSB2 MCUR1 LMO3 DIAPH2 HBS1L MCL1 ZEB2 ASS1 DTX4 BPI PITPNC1 EIF4A1 EFEMP1 IL1RAP PDE4DIP MCAM
NR2F2 ADAT1 IRX5 MFHAS1 DIMT1 CAV1 CRYAB GYG2 THBD DUSP4 RACGAP1 TPPP3 DKK3 CD55 KAT2B GHR TRIL SDHC SIRPA REC8 TGFBI AKAP12 RAD23B SAP30 LGR4
TFF3 LGALS8 HSP90B1 FUCA1 EML1 MMP12 FMOD PTGDS STK38 TGFBR3 GPC1 DPP4 SFRP4 CST1 EGR1 RPS4Y1 ALDH1A3 F3 TUBB2A CD27 LRRC17 GSTA1 IL18 NRN1 DSP
SOD2 PXN TP53I3 MAOB POLD2 FTH1 TNFRSF21 RPL38 HES1 EED COL4A1 PTGER4 TRIM36 LRP4 RIPK4 MARCKS MAX DPYD EML3 S100P CST4 NQO1 SLC7A7 ZNF318 TPSAB1
TMEM87A MATN2 BASP1 SLC16A5 SPINT2 TAX1BP1 TSPAN6 AKR1C1 RASSF2 INHBB TPM4 ETV1 MYBL1 GPM6B CSTA PODXL MS4A1 CD93 BTG2 MAP7 WNK1 PDIA3 GULP1 RUNX1 AHNAK2
UCHL1 HACD2 KRT23 SPAG7 SNRPE DMD PXMP2 CEP70 ETFB BTG1 CD47 CEMIP CYCS ITGB4 LYZ ABCA1 TNNC1 SKIC8 FZD6 SDC2 AKR1C2 ATP11B ALG5 EIF4E PLAAT3
SKAP2 COL6A3 H2BC12 AK2 HMGA2 CNOT7 CAST CITED1 APLP1 RAC2 SET TNPO1 ZBTB16 QPCT PERP NVL RUNX1T1 RSL1D1 ATP2A3 LTF CTSZ TOP2A GAS1 AKR1C3 ATP1A2
KRT7 TUBB6 PTGS2 ABHD2 INPP5A SPINK1 FGFR3 UBE2A EPB41L3 LDOC1 SLC4A4 TUSC3 NDUFAF1 PBLD KPNA2 ZFP36L2 ANXA1 ASRGL1 CA12 ASPH MFAP4 MFAP5 SAT1 CCL18 MTUS1
FEZ1 SELENOW UGCG BEX1 RPIA CDKN1B COL21A1 FMO2 DDC CD59 TAOK3 HSD11B1 CD99 ERBB2 GAPDH PLK1 NNT ANXA11 CDH2 APOD IGLL1 DUSP10 PKP1 CD24 MPC2
VEGFC VCAM1 LYPLA1 NCAPD2 TBPL1 ALOX15B ME3 DLK1 TNS3 IGFBP3 CDC20 RIPK2 IER2 GSN WSB2 USP22 WWP1 CHD1 TCF4 IGHM CYP4B1 MLEC DEGS1 JCAD GRWD1
CDC42BPA PPP1R16B C2CD2L FCER1G RHOBTB1 ZNF107 IGL ETV5 OLR1 EPCAM ACKR1 RPS11 FOCAD PGAM1 IL32 CD44 GATM RAB11FIP2 CRISP3 CIAPIN1 ID1
